berberine-2770
Homo sapiens, Harmonizome dataset CMAP Signatures of Differentially Expressed Genes for Small Molecules

Set type: small molecule perturbation
Association: gene-small molecule associations by differential expression of gene following small molecule perturbation
Measurement: gene expression by microarray

Increased expression (99):
ADGRL1, ARAP1, ARHGEF17, ATP2C2, ATP6V1G2, BCL2L10, BTF3P12, CACNA1I, CACNG4, CAPN5, CHAC1, COL5A1, CPS1, CRMP1, CSHL1, CXXC4, DAGLA, DDIT4, DYNC1LI2, E2F5, ECE1, EFEMP2, EPHB6, FBLN1, FKBP8,
FRAS1, FZR1, HAP1, HMGA1, HOXA11, IDS, IGHM, IL12RB1, INHBE, ITGA2, KDM5A, KHSRP, KLRG1, LOC100286895, LOC729164, LRP4, LRRC23, MAP2K5, MAPK14, MARK2, MBTD1, MIER2, MYL10, MZF1, NF2,
NFKB2, NR2C1, NR4A1, PAFAH2, PCDHA5, PCSK6, PGAP3, PHF20, PKD1, PLEKHF1, PLK3, PLTP, POU2F2, PPFIA3, PPP5C, PRF1, PRPH2, PRR4, PTBP3, PTPN1, RFXAP, RRBP1, RUFY3, S100A8, SCAND2P,
SH2B1, SLC7A11, SLC9A8, SNRNP200, ST3GAL5, STK24, SYNJ2, SZT2, TAP1, TAP2, TAS2R1, TFAP2A, TFF2, TJAP1, TPMT, TRBC1, VEGFA, VPS13D, WSB1, YIF1B, ZFP36L2, ZFYVE9, ZNF3, ZSWIM1

Decreased expression (97):
- ZBTB48 (zinc finger and BTB domain containing 48)
- TEDC2 (tubulin epsilon and delta complex 2)
- SLC25A23 (solute carrier family 25 member 23)
- SLC22A4 (solute carrier family 22 member 4)
- TMC5 (transmembrane channel like 5)
- RNF2 (ring finger protein 2)
- TMPRSS3 (transmembrane serine protease 3)
- TICAM1 (TIR domain containing adaptor molecule 1)
- CCNT1 (cyclin T1)
- KLC2 (kinesin light chain 2)
- LYPD3 (LY6/PLAUR domain containing 3)
- ADCY6 (adenylate cyclase 6)
- RNF126P1 (ring finger protein 126 pseudogene 1)
- RASSF1 (Ras association domain family member 1)
- MAB21L4 (mab-21 like 4)
- ELOVL4 (ELOVL fatty acid elongase 4)
- IDI2-AS1 (IDI2 antisense RNA 1)
- CBX7 (chromobox 7)
- PDPR (pyruvate dehydrogenase phosphatase regulatory subunit)
- GPX2 (glutathione peroxidase 2)
- POMT2 (protein O-mannosyltransferase 2)
- STX1A (syntaxin 1A)
- CCDC68 (coiled-coil domain containing 68)
- B9D2 (B9 domain containing 2)
- SKIC2 (SKI2 subunit of superkiller complex)
- RAD9A (RAD9 checkpoint clamp component A)
- TXNIP (thioredoxin interacting protein)
- ESRP2 (epithelial splicing regulatory protein 2)
- ARHGEF10L (Rho guanine nucleotide exchange factor 10 like)
- ERN2 (endoplasmic reticulum to nucleus signaling 2)
- QTRT1 (queuine tRNA-ribosyltransferase catalytic subunit 1)
- KLHL26 (kelch like family member 26)
- MPP3 (MAGUK p55 scaffold protein 3)
- SHPK (sedoheptulokinase)
- FOXN2 (forkhead box N2)
- SLC68A1 (solute carrier family 68 member 1)
- HSPA1L (heat shock protein family A (Hsp70) member 1 like)
- AEN (apoptosis enhancing nuclease)
- PLCB3 (phospholipase C beta 3)
- ENTREP1 (endosomal transmembrane epsin interactor 1)
- IKZF5 (IKAROS family zinc finger 5)
- SEMA4A (semaphorin 4A)
- CA5BP1 (carbonic anhydrase 5B pseudogene 1)
- PLEKHA2 (pleckstrin homology domain containing A2)
- FZD4 (frizzled class receptor 4)
- IFIT5 (interferon induced protein with tetratricopeptide repeats 5)
- ACTL8 (actin like 8)
- DPH2 (diphthamide biosynthesis 2)
- CHM (CHM Rab escort protein)
- LAMA3 (laminin subunit alpha 3)
- GAN (gigaxonin)
- KLHL25 (kelch like family member 25)
- HYI (hydroxypyruvate isomerase (putative))
- RBM38 (RNA binding motif protein 38)
- ZNF639 (zinc finger protein 639)
- MAP3K20 (mitogen-activated protein kinase kinase kinase 20)
- NOL12 (nucleolar protein 12)
- H2BC11 (H2B clustered histone 11)
- TCP10L3 (t-complex 10 like 3 (pseudogene))
- OLFML3 (olfactomedin like 3)
- FAM131A (family with sequence similarity 131 member A)
- ZDHHC11 (zDHHC palmitoyltransferase 11)
- GAMT (guanidinoacetate N-methyltransferase)
- ADCY7 (adenylate cyclase 7)
- EPPK1 (epiplakin 1)
- KANSL1L (KAT8 regulatory NSL complex subunit 1 like)
- MTCL1 (microtubule crosslinking factor 1)
- ORC1 (origin recognition complex subunit 1)
- ARID3B (AT-rich interaction domain 3B)
- TRAPPC14 (trafficking protein particle complex subunit 14)
- EEF2KMT (eukaryotic elongation factor 2 lysine methyltransferase)
- WDR76 (WD repeat domain 76)
- HLCS (holocarboxylase synthetase)
- GNG7 (G protein subunit gamma 7)
- PGP (phosphoglycolate phosphatase)
- ARHGDIG (Rho GDP dissociation inhibitor gamma)
- KCNK12 (potassium two pore domain channel subfamily K member 12)
- CHRM3 (cholinergic receptor muscarinic 3)
- GABRB2 (gamma-aminobutyric acid type A receptor subunit beta2)
- NPFFR1 (neuropeptide FF receptor 1)
- CLCN5 (Cl-/H+ antiporter 5)
- FKBP10 (FKBP prolyl isomerase 10)
- ZNF137P (zinc finger protein 137, pseudogene)
- NRGN (neurogranin)
- CTSV (cathepsin V)
- PCOTH (prostate and testis expressed opposite C1QTNF9B and MIPEP)
- PHKG2 (phosphorylase kinase catalytic subunit gamma 2)
- MYO1F (myosin IF)
- INKA2 (inka box actin regulator 2)
- TTLL1 (TTL family tubulin polyglutamylase complex subunit L1)
- FSD1 (fibronectin type III and SPRY domain containing 1)
- CCDC92 (coiled-coil domain containing 92)
- CEACAM4 (CEA cell adhesion molecule 4)
- SOX3 (SRY-box transcription factor 3)
- PRRG4 (proline rich and Gla domain 4)
- SLC35C1 (solute carrier family 35 member C1)
- WDCP (WD repeat and coiled coil containing)
